Organism: Homo sapiens
Source: Enrichr library LINCS L1000 Chem Pert Consensus Sigs
Set type: genes differentially expressed after treatment with a drug or compound
Resource: https://maayanlab.cloud/sigcom-lincs/#/Download

Up-regulated or higher (245):
ABCA8, ABCG2, ADAM19, ADIRF, AGA, AHNAK, AKR1B10, AKR1C3, ALDH1A1, ALDH3A1, ALDH9A1, ALOX5, ANXA1, ANXA2, APOL3, ARID4B, ARPC5, ASPH, ATG3, ATP6V0E2, BAZ1A, BCHE, BEX1, BHLHE41, C7,
CA2, CADPS2, CALD1, CAPN2, CAST, CCR2, CD40, CD7, CD93, CD96, CDC42EP3, CDH2, CDK1, CDK6, CENPU, CFD, CFI, CHMP4A, CKAP4, CLCA1, CLCA4, CLCN3, COL1A2, COLEC11, CPOX,
CRIP1, CRIP2, CSGALNACT1, CTSO, CTSS, CXADR, CXCL8, CYBA, CYBB, CYP39A1, CYP3A5, DCTD, DEFA5, DEFA6, DHRS2, DHRS7, DNALI1, DNMT1, DOCK10, DPYD, DUOX2, E2F2, ECI2, EIF4G1, EIF5A,
ELP1, EMP3, EPHB2, EPS8, ERBIN, ESM1, ETFB, FABP1, FBXL5, FCGBP, FCN1, FECH, FGL2, FOXF1, FXYD3, FXYD5, FYB1, GALC, GAP43, GASK1B, GCLM, GIMAP4, GIMAP6, GJA1, GLIPR1,
GOLGA8A, GPM6A, GPX2, HEPH, HGF, HNMT, HOXB7, HSBP1, HSD11B2, IARS2, ID4, IGFBP5, IGLL1, IL2RG, IL7R, ITGA4, ITGA6, ITGAM, ITK, JMJD6, KIT, KLHL21, KLK2, KLRB1, KRT20,
LAMA4, LAMB1, LAMP5, LCN2, LEF1, LGALS3, LPAR6, LTF, LXN, LY75, LYZ, MAF, MAGEA12, MAGEA3, MAGEA6, MAPK1IP1L, MARCKSL1, MBD2, MDFIC, MDK, METRN, MGAM, MGP, MORC4, MVP,
NAAA, NETO2, NID2, NME4, NPDC1, NQO1, NR2F1, NR2F6, NR3C2, OAT, OLFM4, OPN3, OXA1L, PBLD, PCNA, PDE4B, PDGFC, PDGFRA, PDLIM4, PEG3, PIR, PLAAT4, PLAT, PLCB1, PLCL1,
PLPP2, PLPPR1, POLG2, POU4F1, PPP3CA, PRKACB, PTCH1, PTGER2, QPCT, RAP1GDS1, RAPGEF2, RARRES1, RBM47, RCAN1, RECK, REG1A, REG3A, RNASE2, RNH1, S100A10, S100A12, S100A7, SCGB1D2, SCGB2A2, SEC23A,
SEC61G, SELENOT, SERINC5, SERPINA5, SFPQ, SH3BGRL3, SH3BP4, SLC14A1, SLC16A4, SLC1A1, SLC30A1, SLC35A5, SMS, SORD, SPINK4, SSBP1, ST3GAL6, STAR, STK17A, TBC1D9, TCAF1, TCN1, TFF1, TGFBI, TLR4,
TMEM255A, TNFSF10, TOB1, TOX3, TPPP3, TRH, TRIB2, TRIM22, TSPAN5, TXK, UCHL1, UFD1, UGDH, WNT4, WNT5A, WWTR1, YWHAB, ZEB2, ZFPM2, ZSCAN31

Down-regulated or lower (243):
ATP2A2, FBLN2, OLFML2A, DRAM1, ARHGEF12, SFTPB, CLIC5, BMP2, NOP53, MTERF3, FBXL12, BIN1, EHD2, DUSP2, SLPI, IFITM1, RIPK2, SAMD4A, MPZL2, RHOD, SMCO4, FHL1, SLC43A3, TTN, PMP22,
ELF5, CKM, EGR1, YBX3, CACNA2D2, ITPR3, ISLR, UBXN7, RPS6KA2, RBP4, TNS1, MFAP1, LRIG1, KCNK1, IFITM2, OXTR, TNNC2, NPRL2, LPCAT1, MB, ZW10, CEP57, DLST, PER1, SUPV3L1,
SEC24C, ESRP1, DDAH1, LPL, SCD, HMGCS1, CGA, NPIPA1, ACSL3, HSPH1, SLCO4A1, LPP, HSPA8, ALOX15B, MGLL, FSTL1, ELN, PPP2R3A, NINJ2, MFAP2, HACD1, DNMT3A, EMP1, GSDME, GPC4,
PTPN13, AHSA1, SMC6, PLIN1, ARAP2, TNNC1, ACTA1, COBL, CALM3, MYL1, FOXO1, PRELP, NXN, MYO5C, WASHC5, VSIG4, BCAM, PACSIN2, F3, CCN2, IRF4, SLC6A14, TIMP3, ARHGAP17, CLEC3B,
ZBED1, ALDH1A2, TSPYL5, STK26, RMND5A, PDZD2, PXDN, MYL6B, EEF2, ACKR3, NPC1, DDIT3, ACP5, RGS1, CLDN3, HPGD, ZFP36, OLA1, CSNK1E, PTPN1, GADD45B, ECM1, ASPN, XPNPEP1, RYBP,
PMM2, CLDN10, NGRN, MN1, RPIA, BORA, SIRT3, PGC, GLS, PPL, EIF3H, PDE4DIP, RTN2, CITED2, SULT1C2, MMP19, FUT1, ODC1, LPIN1, MAP7, ZFYVE26, GAB2, LCP1, CAPG, TUBB2B,
KLHL41, MREG, NVL, GPX3, SDC4, MICAL2, FADS3, PSMD2, GEM, SPINT1, ADCY2, DUSP11, MEIS1, RBPMS, GRIA2, SERPING1, EIF2AK3, EPS8L2, STXBP1, AQP1, SPATS2L, CHI3L1, STC2, ENO3, BPIFA1,
RRP12, MCOLN1, AUTS2, DNAJB2, CHAC1, CPE, VPS72, MBOAT7, SORBS1, ATP6V0A2, ELF3, SFTPC, HILPDA, DKK1, KDELR3, HYOU1, ADIPOR2, TACC2, ASS1, NUMA1, HSPA6, PFKM, ACTC1, ACP2, CYP1B1,
RFTN1, FBN2, OLFML2B, IDI1, BHLHE40, TCF7L1, TPD52, SERPINF1, BCL2A1, SLC1A3, CD52, G0S2, AGPAT2, DHCR24, ATF4, SIX2, SFTPA2, CCL4, BTG2, CCN5, ARHGEF18, FUS, GAL, ATF3, MRPS16,
PER3, GLUL, EDN1, PRSS8, IGSF3, RRBP1, GPATCH8, COL4A5, PTN, FAM110B, CD9, NAB1, HOOK2, GNA15, ATP1A1, TCL1A, PPP1R1A, DDIT4

Set: ST-024029
